Gene set: Myotonic Dystrophy 1 Up-Regulated Genes In The Human Heart GSE86356
Species: Homo sapiens
Database: Enrichr library HDSigDB Human 2021
Study: GSE86356
Set type: gene signatures collected for Huntington's disease research
Resource: https://www.hdinhd.org/

Genes (444):
ABLIM2, ACACB, ACER1, ACOT11, ACSF2, ACTN2, ADCK1, ADGRG4, ADGRV1, AHSP, AKAP7, AKR7A2, AKR7A3, AKR7L, ANGPTL6, ANKFN1, ANKRD23, ANKRD40CL, ANKRD63, ANO4, ANXA13, AOC1, AQP4, ARHGAP8, ARMH1,
ASB5, ATP13A5, ATP1B4, BAAT, BEST3, BTC, C1QTNF4, CA3, CALCA, CALCR, CAMP, CAPN11, CASQ1, CC2D2B, CCDC162P, CCDC190, CCL18, CCL24, CCL3, CCL3L1, CCL3L3, CCL4, CCL4L1, CCL4L2, CCR4,
CD33, CD7, CDH13, CDH20, CEACAM1, CEACAM3, CEACAM4, CEACAM5, CEACAM6, CEACAM7, CES3, CFAP57, CHAD, CHIT1, CHKA, CHODL, CITED1, CLCA2, CLDN2, CLVS1, CNDP1, CNGB3, COL22A1, CPNE6, CRABP2,
CRACD, CRISPLD1, CUX2, CYP2E1, DBX2, DCX, DDI2, DLX6-AS1, DMRT2, DNAH10, DOK5, DPP10, EGFEM1P, ELAVL2, ENAM, ENO3, ENO4, ENTPD8, EOMES, ERMN, ERP27, ESM1, EXOC3L4, F7, FAM216B,
FAM90A1, FAM90A10, FAM90A12, FAM90A13, FAM90A14, FAM90A15, FAM90A16, FAM90A17, FAM90A18, FAM90A19, FAM90A20, FAM90A22, FAM90A23, FAM90A24, FAM90A26, FAM90A27P, FAM90A2P, FAM90A5, FAM90A7, FAM90A8, FAM90A9, FANCC, FBLL1, FCRL2, FCRL3,
FCRL5, FFAR4, FGF13, FHL1, FKBP1A, FKBP1C, FNDC7, FOXD4, FOXD4L1, FOXD4L3, FOXD4L4, FOXD4L5, FOXD4L6, FRAS1, FRMPD3, FRY, FZD9, GABRD, GADL1, GAS2L2, GCKR, GCM2, GDF5, GDNF, GFI1,
GPC5, GPT2, GRIA3, GRIN2A, GYPA, GYPB, GYPE, GZMB, GZMH, HBE1, HCN1, HDAC9, HHIP, HK2, HMGN3, HSF2BP, HTR2A, HTRA4, ICAM5, IGFALS, IGHV3-13, IGHV3-20, IGHV3-21, IGHV3-23, IGHV3-30,
IGHV3-30-3, IGHV3-30-5, IGHV3-33, IGHV3-43, IGHV3-53, IGHV3-64, IGHV3-64D, IGHV3-66, IGHV3-74, IGHV3-9, IGHV3OR16-10, IGHV3OR16-8, IGKV3-11, IGKV3-15, IGKV3-20, IGKV3-7, IGKV3D-11, IGKV3D-15, IGKV3D-20, IGKV3D-7, IGKV3OR2-268, IGSF9B, IL5RA, ITGB6, JCHAIN,
KCNE2, KCNF1, KHDRBS2, KIF19, KIF26B, KIF28P, KIF6, KLF14, KLHL10, KLHL40, KLRC1, KLRC4, KRTAP10-1, KRTAP10-10, KRTAP10-11, KRTAP10-12, KRTAP10-2, KRTAP10-3, KRTAP10-4, KRTAP10-5, KRTAP10-6, KRTAP10-8, KRTAP10-9, KRTAP12-2, KRTAP12-3,
LDB3, LEFTY1, LIX1, LMO7, LONRF2, LRIT3, LRRC18, LRRC38, LRRD1, LRRFIP2, LRRN1, LRRTM3, LUZP2, LYPD3, MACC1, MAGED1, MAGI2, MASP1, MAT1A, MCCC1, MEP1B, METTL21EP, MICAL3, MLC1, MMP1,
MPO, MROH7, MS4A1, MSTN, MUC19, MUC5B, MUSTN1, MYBPC1, MYH2, MYH3, MYH4, MYL1, MYLK4, MYO1A, MYOF, MYOM3, MYOT, MYOZ1, NACA, NANOG, NANOGP1, NANOGP8, NAP1L3, NAT1, NAT2,
NDP, NDUFA10, NDUFS5, NEB, NELL2, NEURL1, NHLRC4, NLRP14, NNAT, NOG, NOXRED1, NRXN2, NSUN5, NSUN5P2, NTRK3, NUDT10, NUDT11, NXPE2, OCA2, OR1L4, OR1L6, OR51E2, OR51Q1, OR52I1, OR52I2,
P2RX6, P2RY4, PCBP3, PCDHA13, PCLO, PCYT1B, PDIA2, PDLIM3, PFKFB1, PFKFB3, PHF24, PHKA1, PLA2G4E, PLD5, PMFBP1, PPP1R1B, PPP1R1C, PRKG2, PRKN, PRR15L, PRRX1, PRRX2, PSD2, PSG1, PSG3,
PSG4, PSG6, PSG7, PSG8, PSG9, PTPRVP, PXT1, PYGM, RAET1E, RAET1G, RAET1L, RAG2, RASSF6, RBP2, RDH5, REEP1, RFLNA, RFX8, RHEBL1, RHOXF1, RIIAD1, RIMBP2, RIMS4, RSPH4A, RXFP4,
RXRG, RYR3, S100Z, SALL4, SAMD4A, SCG5, SDR9C7, SEMA6D, SERINC2, SFRP2, SFRP5, SGCD, SH2D1A, SH2D1B, SHD, SHISA2, SIAH3, SIGLEC6, SIT1, SKAP1, SLC10A2, SLC25A2, SLC29A2, SLC2A5, SLC35F4,
SLC36A2, SLC38A4, SLCO1B1, SLCO1B3, SLCO1B7, SLN, SNCA, SPATA9, SPNS3, SPOCK3, SRGAP3, SRR, ST18, STAC3, STXBP5L, STYK1, SUCNR1, SVIL, SYCE2, SYNDIG1L, SYNPO2, SYT10, SYT2, TARBP1, TBX1,
TECTA, TEDC2, TEKT3, TENM1, TGFB2, TGM4, THRB, TIGD3, TINCR, TMC1, TMEM145, TMEM158, TMEM215, TMEM72, TMOD1, TMPRSS13, TMPRSS4, TNC, TNFSF18, TNIK, TNNI1, TNNT1, TPH2, TRAT1, TRB,
TRBC1, TRBC2, TRDN, TRIM50, TRIM55, UBE2H, UCP1, UNC5D, UNC80, VTCN1, VWA3B, WDR72, WDR73, WEE2, WFDC3, XIRP2, ZNF663P, ZNF711, ZYG11A
